Organism: Homo sapiens
Source: Harmonizome dataset Tahoe Therapeutics Tahoe 100M Perturbation Atlas
Set type: drug perturbation
Association: gene-drug perturbation associations by differential expression of gene following drug perturbation
Measurement: gene expression by RNA-seq

Increased expression (100):
ADAM10 PKM PDE4D ITGB1 HDAC9 SCD MINDY2 PDGFC FLNB CITED2 ZNF292 GOLGA4 PYGB EGFR TXNIP DSCAM RTN4 ARL4C NFAT5 TJP1 SPATS2L TXNRD1 JMJD1C NBEA HSP90AA1
NCEH1 ERO1A IBTK RBPJ QKI EML4 KMT2E MATR3 ZBTB20 MACROD2 USP34 SERPINB1 HSPA9 NCKAP1 ANKRD12 EZR ANK2 GAPDH SETD5 HMGA1 ROCK1 WAC HSPD1 NUP58 PPP3CA
EEF1A1 BNIP3 KTN1 GSK3B PPP2R2A SQSTM1 PRRC2C SMC3 UBE2D3 PTBP2 CNOT6L NQO1 PHLDA1 BRWD1 BIRC6 TMEM65 NBAS ARID1A HSP90AB1 SCAF11 PABPC1 VCL HIVEP2 RHOA ZMYM2
MAP3K14 NAMPT ZNF608 KDM4C MXI1 SHC1 ADAM9 PLK2 DUSP4 PHC3 ZEB1 RBM25 CD55 RAB6A PNISR EEF2 FAM13A RPS2 SEC23A GCNT1 TGFBR3 TBK1 BNIP3L TRIM24 CDC27

Decreased expression (100):
RBMS3 PDE4B AHNAK TPT1 PTMA B3GALT1 CPED1 BMP10 GLI3 TMSB10 DLG1 MTHFD1L PDE7B RFC3 VIM FOXP1 RPS24 CALM2 DIAPH3 RPL34 GLI2 UNC13A NFIA RPL9 RPS27A
ZNF438 CAMKMT SLC1A3 RPS21 HNRNPH1 RPL26 INPP4B TTC28 RPL19 FER1L6 SLC7A1 RPL7A NAV2 FUS TBCA RRBP1 TEAD1 SLC5A3 MSI2 RPS19 AEBP2 SP100 ENOX1 RPL36 HEG1
EBNA1BP2 RPS13 HSPA5 NEBL DENND1A RPL37 AGAP1 RRM2 SOX6 ZC3HAV1 PTPRF RAD18 GALNT5 PTPRN2 CD44 ATAD2 RPS17 RPL23 ACTN4 S100A4 RPLP1 RPLP0 RPL38 HIBCH FN1
PLXNA2 GNB1 RPL32 PWWP2A ANXA2 EHBP1 NPAS2 RPS23 RPS11 RPL36A SPDYA RPS10 RPL31 PKP4 PDE10A CUX1 AKAP12 BCOR CRPPA NUCKS1 COX4I1 SMAD3 RPS4Y1 PARP14 ANKRD11

Gene set: Thymol_SNU-1
Thymol perturbation in SNU-1 cell line (Tahoe Therapeutics)
